Organism: Homo sapiens
Source: Enrichr library LINCS L1000 Chem Pert
Set type: genes differentially expressed after treatment with a drug or compound
Resource: https://clue.io/

Up-regulated or higher (125):
PPBP, WDR48, OSBPL2, NAP1L1, RABGAP1L, CLU, H2BC21, TXNL4B, P4HA2, FXR1, LMO2, TUSC3, GNB5, GLG1, SELENOP, BBX, XIST, THUMPD1, ECPAS, IL7R, GMPR, GPNMB, USP10, RGS10, CD36,
S100A8, SLC25A36, LDLRAP1, IDS, PI3, TBC1D15, YPEL5, ZDHHC7, MYO10, BNIP3L, PHACTR2, C1orf115, PDGFD, USP33, CFH, MME, STOM, LAPTM5, BAG3, SPTLC2, STS, NCOA3, HOXB2, S100A7, CD59,
ITGA2B, DAB2, RABEP2, RB1CC1, MPZL1, MMP7, PSAP, USP3, CD46, POLR1D, HLA-DQA1, BANK1, ABCG1, MAPRE2, HSP90B1, HSPA1A, IL1RN, CPM, KLHL24, JARID2, DHRS9, OGA, OSER1, HMGCR, CST3,
C1orf54, PSMB8, ATP1B1, GOLM1, PJA2, RYBP, ABCC4, PRKAR2B, MKRN1, GLUL, CCL5, TBC1D4, UBXN7, HLA-E, SARAF, FNBP1, BTN3A2, PF4, ENPP2, HECA, SLIT2, DUSP14, CCNG2, SYF2, CD52,
RUNX3, TXNIP, P4HA1, ERP44, SRGN, ASMTL, UGCG, ADAM28, FOXJ3, CLSTN1, APOD, PDCD4, IFRD1, PDIA3, COQ8A, USP7, UGDH, HBB, ATP2B1, ACSL3, RAB11FIP1, SCUBE2, SERPINA5, CYTH1, RARRES1

Down-regulated or lower (152):
AGT, AK1, AMDHD2, ANKRD10, ARHGDIA, ASCC3, ASPN, BAZ1A, BHLHE41, C11orf71, CAPRIN2, CCN1, CCN2, CCND1, CCND2, CCNF, CD24, CDH11, CEP55, CHST2, COL11A1, COL16A1, COL1A1, COL1A2, COL9A3,
CRIP1, CXCL14, CYCS, DCN, DDX21, DERA, DESI1, DHRS2, DNPH1, DPYSL3, DUSP6, EDNRA, EIF5, ELN, EMG1, ENPEP, FABP7, FAM216A, FARSA, FEZ1, FOLR1, FRZB, GALE, GATM, GLS,
GSDME, GTF3A, HACD1, HES1, ICAM1, ID1, ID3, IER3, IFRD2, IGHM, INHBA, IPO4, ITGAE, KRCC1, KRT18, KRT19, KRT7, LCMT2, LGALS3, LGR5, LIF, LMCD1, LOC100505650, LUM, MAD2L1,
MAGEA3, MAGEA6, MAN1A1, MARCKSL1, MEA1, MET, MGAT2, MGP, MRPL12, MRPL17, MRPL24, MRPL57, MRPS33, MSLN, MSRB1, MXRA5, MYC, MYO1B, NDUFAF3, NDUFB1, NEBL, NEDD4, NEFL, NT5E, NUTF2,
ORMDL2, OXLD1, PDGFRA, PDLIM3, PFKP, PHLDA1, PHLDA2, PLS3, PNP, POLE2, POLR2L, POP5, POSTN, PPP1R14B, RBBP8, RHOB, RNASEH2A, RNF128, RUVBL1, RXYLT1, S100A6, SCN3A, SEC23A, SERPINA1, SERPINE1,
SERPINE2, SFRP4, SLC25A11, SLC37A4, SRSF6, SRSF7, SULF1, TAF10, TAGLN, TCFL5, TIMM8B, TM4SF1, TMEM14A, TMEM223, TNC, TNFRSF12A, TP53I3, TRIP13, TUBB6, TYMS, UBE2A, UBE3C, UGT2B28, VCAN, WSB2,
XBP1, ZWINT

Gene set: LJP005 HEPG2 24H-NVP-AUY922-10
